Organism: Homo sapiens
Source: Harmonizome dataset RummaGEO Drug Perturbation Signatures
Set type: drug perturbation
Association: gene-drug perturbation associations by differential expression of gene following drug perturbation
Measurement: gene expression by RNA-seq

Increased expression (48):
ABCB1, ADAMTS10, ADRB1, APOL3, ARRDC1, BCL6B, CALCA, CALCB, CDKN1C, CLEC2D, CNTNAP3B, COL19A1, CPNE6, DMGDH, DPH7, EHMT1, GHRL, GPR132, H2BC26, KANK3, KLHL4, LORICRIN, MEI4, MRPL41, NPAS3,
NSUN7, NYNRIN, PCDHGA4, PDE3B, PNPLA7, PRKD1, PRPH2, RBP1, RNF180, RPH3AL, SGPP2, SLC49A3, SPOCK2, SV2A, SV2C, TCEAL2, TMEM229A, TNFRSF18, TOX2, TP63, ZMYND19, ZNF540, ZNF677

Decreased expression (8):
- MAGEC2 (MAGE family member C2)
- SAMSN1 (SAM domain, SH3 domain and nuclear localization signals 1)
- MAGEC1 (MAGE family member C1)
- RALGPS2 (Ral GEF with PH domain and SH3 binding motif 2)
- NOL4 (nucleolar protein 4)
- SLAMF6 (SLAM family member 6)
- FRZB (frizzled related protein)
- FUT8 (fucosyltransferase 8)

Set: GSE76425_1_v_7_lenalidomide_human
mm control multiple myeloma cells disease state patients bone marrow vs pdlen6 mm 11 multiple myeloma cells disease state patients bone marrow (RummaGEO, )
Study: GSE76425
Link: https://rummageo.com/term-search?q=GSE76425
